LJP005 HEPG2 24H-PLX-4720-10
Homo sapiens, Enrichr library LINCS L1000 Chem Pert

Set type: genes differentially expressed after treatment with a drug or compound
Resource: https://clue.io/

Up-regulated or higher (163):
DBN1 FN1 SGCB DNMBP CDA LPXN SLC35F2 EGFR CD9 COL9A3 LRP10 ADAM9 TGM2 GLRX GSN SPTBN1 EPHA2 SYNJ2 ASNS TGFBR2 PMEPA1 IGFBP3 MVP SPP1 CCN2
PRSS3 KLF9 PDLIM5 HMGA1 SPTAN1 YWHAB SLC7A1 HBEGF AKAP12 TLR4 KRT18 MET GPRC5A PLAUR DUSP5 RGCC ITGA6 COL4A5 THBS1 SAT1 NOS3 S100A2 TOMM34 S100A11 ASPH
CD151 CEACAM6 CLTB ACTN1 STX1A FHL2 IGFBP4 CTSB ISG20 PHLDA2 SMURF2 VPS37B ZYX ELL2 TSPO F2R CDKN2A LRRFIP1 SERPINB5 SOX9 LAMB1 LIF AQP3 S100P ADGRG6
FOSL1 ANXA2P2 SEC14L1 ITGB5 SERPINE1 TIMP1 CEACAM5 CEACAM1 ABHD2 ANXA3 BAZ1A IL33R AREG TPM4 PHLDA1 TNFRSF12A KRT7 LAMC2 CPD FOXO1 TIMP3 EMP1 MACF1 PPARD TRAC
EREG CCN1 PLAT H2AC6 SRPX2 SOX4 MAFF ACOT9 UBR4 LCN2 SPATS2L TGFA TFPI EGR1 TM4SF1 PMAIP1 SERPINB2 RGS4 GCNT3 SLC44A4 H2BC4 TCN1 INPP1 NRP1 INPP4B
EFNB2 INHBA NR2F2 CFLAR IER3 ANXA1 ALDH1A3 DUSP6 AAK1 GRB10 VEGFC CD58 F2RL1 EDN1 ASAP2 ELK3 LGALS8 MALL SMAD3 S100A6 PKM PXN SFN STEAP1 LIMA1
MCL1 DKK1 BID MARCKSL1 MSN NT5E POLD4 SMURF1 PROCR CAMK2N1 GLS ABLIM1 CXCL8

Down-regulated or lower (124):
COBLL1, WNT5A, HSDL2, SQLE, UCP2, NREP, SKP2, CPB1, PGRMC2, HMGN3, FEN1, RARRES2, HMOX1, ABCB6, TFAP2A, COL3A1, WASF1, DHCR24, RFC5, FANCG, ADI1, CFB, TMT1A, UBE2L6, IGL,
NVL, GPNMB, MCAM, ID1, RAD51AP1, PPP1R3C, ACAT2, TBC1D9, TOP2A, TM7SF2, MSMO1, ENPP2, NFKBIA, GALNT3, DTL, HMGCR, TMEM97, HELLS, CCNF, CCNA2, DHFR, CRYBG1, LMNB1, TRIM2, CDH1,
PLEKHA5, PCSK1, DCN, PSPH, FADS2, CENPU, MAD2L1, ADA2, GGCT, SCD, SCUBE2, FGFR2, DBI, H2AZ2, GPRC5B, PID1, COL1A2, FRZB, TK1, SERINC5, SERPINA1, BEX1, UGP2, DUT, VTCN1,
IDI1, MFAP3L, CPE, S100A7, FGFR3, CXADR, SNX10, CLU, BRCA1, DSCC1, GINS1, EBP, HSPA2, IMPA2, CEP70, RFC3, GJA1, SNRNP25, TRMT5, TSPYL5, GINS2, DNMT3B, IFI30, FBLN1, HMGB2,
NDNF, HMGCS1, ROBO1, VAV3, P3H2, FDFT1, LSS, OIP5, RRM2, LUM, CYP1B1, NUCKS1, IDH1, CEBPA, CDC6, HADH, GPER1, DHCR7, REEP1, FTH1, ERBB2, SHMT1, BST2, SCGB2A1
